Organism: Homo sapiens
Source: Harmonizome dataset DeepCoverMOA Drug Mechanisms of Action
Set type: drug perturbation
Association: gene-small molecule associations by differential expression of gene following small molecule perturbation
Measurement: protein expression by mass spectrometry

High expression (100):
- CELSR3 (cadherin EGF LAG seven-pass G-type receptor 3)
- POF1B (POF1B actin binding protein)
- AZGP1 (alpha-2-glycoprotein 1, zinc-binding)
- ENO1 (enolase 1)
- ZBTB4 (zinc finger and BTB domain containing 4)
- TPGS2 (tubulin polyglutamylase complex subunit 2)
- RGN (regucalcin)
- ALPK3 (alpha kinase 3)
- CAPRIN2 (caprin family member 2)
- EVA1C (eva-1 homolog C)
- ARHGEF10L (Rho guanine nucleotide exchange factor 10 like)
- ZNF282 (zinc finger protein 282)
- LRP12 (LDL receptor related protein 12)
- CCDC112 (coiled-coil domain containing 112)
- CXXC5 (CXXC finger protein 5)
- WDR90 (WD repeat domain 90)
- NOLC1 (nucleolar and coiled-body phosphoprotein 1)
- ROGDI (rogdi atypical leucine zipper)
- CCDC85B (coiled-coil domain containing 85B)
- SPEG (striated muscle enriched protein kinase)
- COMMD6 (COMM domain containing 6)
- KLC1 (kinesin light chain 1)
- ADM (adrenomedullin)
- GABPB2 (GA binding protein transcription factor subunit beta 2)
- ARID3B (AT-rich interaction domain 3B)
- PRIMPOL (primase and DNA directed polymerase)
- ULK1 (unc-51 like autophagy activating kinase 1)
- DES (desmin)
- SLC35C1 (solute carrier family 35 member C1)
- ZNF525 (zinc finger protein 525)
- REPS2 (RALBP1 associated Eps domain containing 2)
- COL13A1 (collagen type XIII alpha 1 chain)
- ITFG2 (integrin alpha FG-GAP repeat containing 2)
- GPN3 (GPN-loop GTPase 3)
- DUSP14 (dual specificity phosphatase 14)
- UBE2B (ubiquitin conjugating enzyme E2 B)
- RAB11FIP4 (RAB11 family interacting protein 4)
- CSTPP1 (centriolar satellite-associated tubulin polyglutamylase complex regulator 1)
- EPHA4 (EPH receptor A4)
- ARL16 (ARF like GTPase 16)
- ZNF160 (zinc finger protein 160)
- KMT2B (lysine methyltransferase 2B)
- ZXDC (ZXD family zinc finger C)
- RNF185 (ring finger protein 185)
- SORBS1 (sorbin and SH3 domain containing 1)
- FAM222B (family with sequence similarity 222 member B)
- THAP1 (THAP domain containing 1)
- MEX3A (mex-3 RNA binding family member A)
- ALKBH7 (alkB homolog 7, RNA demethylase)
- DNAH12 (dynein axonemal heavy chain 12)
- SUPT7L (SPT7 like, STAGA complex subunit gamma)
- OBSL1 (obscurin like cytoskeletal adaptor 1)
- ELOB (elongin B)
- SEMA4G (semaphorin 4G)
- PARPBP (PARP1 binding protein)
- ASTE1 (asteroid structure-specific endonuclease 1)
- DDX46 (DEAD-box helicase 46)
- CYB5A (cytochrome b5 type A)
- TIMM17B (translocase of inner mitochondrial membrane 17B)
- COPZ1 (coat protein complex I subunit zeta 1)
- PHLPP1 (PH domain and leucine rich repeat protein phosphatase 1)
- RAB40C (RAB40C, member RAS oncogene family)
- HNRNPA1 (heterogeneous nuclear ribonucleoprotein A1)
- PIP (prolactin induced protein)
- CDC34 (cell division cycle 34, ubiquitin conjugating enzyme)
- CACNA1E (calcium voltage-gated channel subunit alpha1 E)
- MCTP2 (multiple C2 and transmembrane domain containing 2)
- RNF7 (ring finger protein 7)
- MAFK (MAF bZIP transcription factor K)
- CCDC138 (coiled-coil domain containing 138)
- FAM110C (family with sequence similarity 110 member C)
- CMC1 (C-X9-C motif containing 1)
- ZNF184 (zinc finger protein 184)
- TMEM102 (transmembrane protein 102)
- TIMM23 (translocase of inner mitochondrial membrane 23)
- APPL2 (adaptor protein, phosphotyrosine interacting with PH domain and leucine zipper 2)
- ADAMTS14 (ADAM metallopeptidase with thrombospondin type 1 motif 14)
- SPATA7 (spermatogenesis associated 7)
- PRR3 (proline rich 3)
- KIF27 (kinesin family member 27)
- PAH (phenylalanine hydroxylase)
- UBE2R2 (ubiquitin conjugating enzyme E2 R2)
- RCHY1 (ring finger and CHY zinc finger domain containing 1)
- ATG10 (autophagy related 10)
- NEU3 (neuraminidase 3)
- ABCB11 (ATP binding cassette subfamily B member 11)
- PITX1 (paired like homeodomain 1)
- NUDT7 (nudix hydrolase 7)
- FAM185A (family with sequence similarity 185 member A)
- PTTG1IP (PTTG1 interacting protein)
- KMT5A (lysine methyltransferase 5A)
- RNF223 (ring finger protein 223)
- SYTL2 (synaptotagmin like 2)
- SS18L1 (SS18L1 subunit of BAF chromatin remodeling complex)
- FERRY3 (FERRY endosomal RAB5 effector complex subunit 3)
- SAMD4A (sterile alpha motif domain containing 4A)
- BACE2 (beta-secretase 2)
- CEP70 (centrosomal protein 70)
- HIF1A (hypoxia inducible factor 1 subunit alpha)
- KMT5B (lysine methyltransferase 5B)

Low expression (100):
- ZNF608 (zinc finger protein 608)
- CROCC2 (ciliary rootlet coiled-coil, rootletin family member 2)
- MYH8 (myosin heavy chain 8)
- STK16 (serine/threonine kinase 16)
- CHST7 (carbohydrate sulfotransferase 7)
- FRMPD1 (FERM and PDZ domain containing 1)
- F13A1 (coagulation factor XIII A chain)
- DOP1A (DOP1 leucine zipper like protein A)
- ZFHX4 (zinc finger homeobox 4)
- GJC1 (gap junction protein gamma 1)
- GTF2A1 (general transcription factor IIA subunit 1)
- MYORG (myogenesis regulating glycosidase)
- SMPD1 (sphingomyelin phosphodiesterase 1)
- MARCKS (myristoylated alanine rich protein kinase C substrate)
- ENTREP3 (endosomal transmembrane epsin interactor 3)
- MAPKBP1 (mitogen-activated protein kinase binding protein 1)
- C19orf25 (chromosome 19 open reading frame 25)
- TFAP2C (transcription factor AP-2 gamma)
- HIVEP1 (HIVEP zinc finger 1)
- ZNF91 (zinc finger protein 91)
- RALGAPA1 (Ral GTPase activating protein catalytic subunit alpha 1)
- IRF5 (interferon regulatory factor 5)
- FN1 (fibronectin 1)
- MCFD2 (multiple coagulation factor deficiency 2, ER cargo receptor complex subunit)
- F10 (coagulation factor X)
- MARCKSL1 (MARCKS like 1)
- FAN1 (FANCD2 and FANCI associated nuclease 1)
- APOBEC3D (apolipoprotein B mRNA editing enzyme catalytic subunit 3D)
- CCDC158 (coiled-coil domain containing 158)
- ZSCAN5A (zinc finger and SCAN domain containing 5A)
- TMEM219 (transmembrane protein 219)
- MED30 (mediator complex subunit 30)
- SELENOM (selenoprotein M)
- CES3 (carboxylesterase 3)
- COL7A1 (collagen type VII alpha 1 chain)
- GREB1 (growth regulating estrogen receptor binding 1)
- PPP2R3C (protein phosphatase 2 regulatory subunit B''gamma)
- SULF2 (sulfatase 2)
- OPA3 (outer mitochondrial membrane lipid metabolism regulator OPA3)
- VWA1 (von Willebrand factor A domain containing 1)
- ACIN1 (apoptotic chromatin condensation inducer 1)
- NENF (neudesin neurotrophic factor)
- STOML1 (stomatin like 1)
- NDUFA11 (NADH:ubiquinone oxidoreductase subunit A11)
- ADGRE2 (adhesion G protein-coupled receptor E2)
- ARHGEF19 (Rho guanine nucleotide exchange factor 19)
- SREBF1 (sterol regulatory element binding transcription factor 1)
- LYSMD2 (LysM domain containing 2)
- CLK1 (CDC like kinase 1)
- TBC1D8 (TBC1 domain family member 8)
- RGL2 (ral guanine nucleotide dissociation stimulator like 2)
- BBS1 (Bardet-Biedl syndrome 1)
- CCDC9 (coiled-coil domain containing 9)
- CFD (complement factor D)
- MIF (macrophage migration inhibitory factor)
- RASSF8 (Ras association domain family member 8)
- ESAM (endothelial cell adhesion molecule)
- FBXL4 (F-box and leucine rich repeat protein 4)
- BEND7 (BEN domain containing 7)
- TSPAN3 (tetraspanin 3)
- POU2F1 (POU class 2 homeobox 1)
- ZNF226 (zinc finger protein 226)
- WDR25 (WD repeat domain 25)
- APOL2 (apolipoprotein L2)
- PAFAH1B2 (platelet activating factor acetylhydrolase 1b catalytic subunit 2)
- ITGA6 (integrin subunit alpha 6)
- ADIRF (adipogenesis regulatory factor)
- TMEM179B (transmembrane protein 179B)
- PTPN18 (protein tyrosine phosphatase non-receptor type 18)
- OSCP1 (organic solute carrier partner 1)
- MSL3B (MSL complex subunit 3B)
- MTMR8 (myotubularin related protein 8)
- ZNF518A (zinc finger protein 518A)
- DEF8 (differentially expressed in FDCP 8 homolog)
- DHRSX (dehydrogenase/reductase X-linked)
- MAST3 (microtubule associated serine/threonine kinase 3)
- CYP4F22 (cytochrome P450 family 4 subfamily F member 22)
- PEA15 (proliferation and apoptosis adaptor protein 15)
- UBE2L6 (ubiquitin conjugating enzyme E2 L6)
- PLEKHA8 (pleckstrin homology domain containing A8)
- ANAPC16 (anaphase promoting complex subunit 16)
- PABIR1 (PP2A Aalpha (PPP2R1A) and B55A (PPP2R2A) interacting phosphatase regulator 1)
- ZNF12 (zinc finger protein 12)
- IER5 (immediate early response 5)
- ABCD4 (ATP binding cassette subfamily D member 4)
- TET3 (tet methylcytosine dioxygenase 3)
- CNEP1R1 (CTD nuclear envelope phosphatase 1 regulatory subunit 1)
- C15orf61 (chromosome 15 open reading frame 61)
- PRICKLE3 (prickle planar cell polarity protein 3)
- HNRNPU (heterogeneous nuclear ribonucleoprotein U)
- INO80D (INO80 complex subunit D)
- GLRX5 (glutaredoxin 5)
- RHOQ (ras homolog family member Q)
- NAIF1 (nuclear apoptosis inducing factor 1)
- CREB3L2 (cAMP responsive element binding protein 3 like 2)
- CDKN1A (cyclin dependent kinase inhibitor 1A)
- NUCB2 (nucleobindin 2)
- RPP21 (ribonuclease P subunit p21)
- PCLO (piccolo presynaptic cytomatrix protein)
- LRP11 (LDL receptor related protein 11)

Set: Methazolamide
Link: https://pubchem.ncbi.nlm.nih.gov/compound/4100
